Gene set: Searching Mir-508 509 506 GSE77462 2
Species: Homo sapiens
Database: Enrichr library RNAseq Automatic GEO Signatures Human
Study: GSE77462
Set type: genes differentially expressed between conditions of a GEO RNA-seq study

Up-regulated or higher (250):
LZTS1, S1PR2, CASS4, OSTM1, ARHGAP30, MMRN1, DUOX1, OAS2, KBTBD8, RP11-219A15.1, BCL7A, SNCA, CORO6, MMP14, LRP1, USP32P3, RASSF2, LIN7A, TRANK1, INKA2, SLC7A8, COL2A1, GOLGA8N, APOBEC3H, ZCCHC12,
RRP7BP, HHAT, RUNDC1, PDZD7, WLS, NEBL, MGAM2, RNF25, COL4A5, COL5A1, ACTA2, LHFPL4, RINL, PLEKHF1, PTPRU, TNFRSF10C, H2BC5, POU2F2, TUBA1A, PLCL2, SOBP, BTG2, TMEM38A, FGF17, MEX3B,
IKBIP, ALAS2, GAL3ST1, RP11-446E9.1, RTL5, NEU1, PGAP1, CYFIP2, GCNT4, RGL1, SP5, PTAFR, F5, APOBEC3D, MDM2, SYNE2, NR1I2, SERPINI1, DTX4, PANK2, C2, CPE, TP53INP1, LAMB1, ZNF79,
PRICKLE4, WBP1, ITGAM, EPS8L2, MATN2, PROM2, FDXR, IL17F, TAC3, MGAT3, AHI1, CATSPERG, COL26A1, HAP1, TP53INP2, UCP2, TRIM3, PLXNB3, CYSRT1, GPM6A, CMBL, NECTIN4, TRAF4, PROS1, CAB39L,
FAT4, SULF2, MEF2C, LAMA3, DRAM1, RP11-216M21.4, KLHDC8A, FUT6, HMOX1, SYT7, CILP, NMRK1, NID1, TNFRSF10A, LAMC3, PRKAB1, HMGXB3, CLDN10, FERMT3, SYTL2, RP11-507K12.1, STAB1, GRHL3, ZNF423, CLCNKA,
MVK, AOC4P, PGF, IFITM10, ANKRD19P, IDI1, PTCHD4, RRM2B, PXDN, PMEL, C1S, MSANTD1, CBS, HES2, ABCA1, DNM3, DRAXIN, CEMIP, FER1L4, PCNX2, PON2, RNASEL, NR4A2, TRIM26, FGFBP1,
RP11-611O2.3, ASB6, PKD1L3, DDB2, B3GNT7, PTPN22, SUSD6, DISP2, FAM222B, BAK1, FER1L6, ACAN, NPIPB6, SESTD1, RP11-302B13.5, RDH10, TRPM6, ELAPOR1, CARNS1, EPHB2, KRTAP5-9, CD14, FAS, NAALAD2, MRC1,
HMGCS1, ARHGEF3, XPC, GJA1, APOBEC3F, STAT4, TMEM63B, FOXC2, IL16, INPP5D, SC5D, EPHB3, ADAMTS12, NEB, DUOX2, TUSC2, RANBP6, RUNX2, TRIAP1, HRNR, ASCC3, DQX1, SCML1, NTF3, ZSWIM9,
TAF1L, TRIM22, ZBTB8B, FBXW10B, ZNF597, VIL1, NPC1L1, TMEM169, SESN1, DOC2A, ITGA7, SDC1, CCDC116, C1R, ABHD4, MSTN, CEACAM1, ANKRD65, MAS1, CD200, CEP85L, CFAP144P1, BDH2, APAF1, RP11-500M8.7,
PPM1D, PLCG1, COL17A1, TIGAR, OLFM2, GABBR2, ADAMTS7, ATOSA, RP11-295K3.1, FHDC1, TP53I3, DDX4, DNAJA4, EML6, PHLDA3, CRACDL, TMEM117, MICB, LGR4, TPPP, CTSS, TFEC, BMPER, TENT5A, FBXO22

Down-regulated or lower (250):
RUMY2, MZT1, PEX11B, ELF3, HMGB1, LANCL1, KIF15, HMMR, HP1BP3, HAUS4, UNC13D, CEP44, C2CD5, SLC43A1, SUSD2, PHLDB2, NIF3L1, XPOT, ARL6IP6, GCSH, JADE1, MALT1, SLC39A14, NCAPH, CEP55,
BCL3, HNRNPA3, ARHGAP19, CDCA3, FGF19, NUDCD3, TMEM268, FBXO5, CDCA8, TUBGCP3, DDX12P, TAF15, COQ2, TRIB3, CARS1, TXNDC12, AARS1, CCDC77, TACC3, TRAIP, SYNCRIP, CCNB2, STK39, ODF2, BUB1B,
CKAP2L, KIFC1, CDC25C, BUB1, KIF4A, TTC33, NUP107, CDCA4, PPP2R5C, CHAC1, PSRC1, PSIP1, ANXA3, LIPE, RSL24D1, SLC7A1, SLC3A2, NMU, RACGAP1, ABHD14B, ASNS, SKA1, SPRYD3, GPX8, AURKA,
ANP32E, RHBDD1, KIF23, ANLN, MSH5, DAZAP1, SGO1, PBK, HMGB2, CDCA2, SEH1L, MTHFD1L, BEST1, CPAP, CDK1, NEIL3, ANP32B, SLC7A5, ANKRD27, PHF19, TMEM185B, NFKBIA, PMF1, AURKB, HMGN2,
GAS2L3, SPOP, DEK, DEPDC1B, STEAP1, SAYSD1, HMGA1, MIS18BP1, NFKB1, RCCD1, EXOSC5, SHCBP1, GRK2, ZC3H12A, SQSTM1, KIF20A, PRIM1, NAA50, ERH, SPC24, PTTG1, LARS1, ACTL6A, ARL14EPL, KIF2C,
LCN2, NFKBIZ, DAZAP2, DBF4, NBN, TSEN15, CKAP2, DKC1, NDC80, SNRPA, YEATS4, DLGAP5, RAD21, RAB3GAP1, IARS2, RAD23A, BORA, ANXA7, SPC25, RUMY3, SGO2, DPAGT1, ARL6IP1, RELB, CCL20,
UBALD2, CENPA, LONP1, MTDH, EPRS1, SKA2, ARHGAP11A, CSE1L, EIF4EBP1, POC1A, HOXB9, KIF22, HDGF, PIMREG, SMAD3, C18orf54, PRNP, CTDSP2, CHRAC1, KLF10, C9orf40, HAX1, CDCA7, PCK2, MTHFD2,
TTK, TBC1D14, NEK2, ESRP1, NCAPG, MRE11, CDC20, PYCR2, DDX11, GARS1, NUSAP1, NCAPG2, COPS7A, PRC1, UBE2S, ARHGEF39, HIRIP3, CDK5RAP2, RMI2, WARS1, FAM107B, DTYMK, NARS1, TUBE1, TPX2,
CPNE3, EXOSC8, TCEA1, ETFDH, AKNA, IFNGR2, NUF2, TUBA1C, EPB41L2, DUT, SH3KBP1, CCNY, KIF11, KNSTRN, CENPN, RUMY1, FBXO48, E2F8, DIAPH3, G2E3, YARS1, MAD2L1, LAS1L, GPT2, NPM3,
CALCOCO2, GJB2, PIP5KL1, SPAG5, H2AZ1, RUMY4, CENPE, BIRC5, ECT2, TOP2A, MED22, TCOF1, MT1E, PHLDA1, STX2, SMC4, TBL1XR1, PPP1R26, HMGB1P5, HJURP, SMC3, CCNA2, PLK4, B4GALT1, GPSM2
